CPC004 HA1E 6H-trichostatin a-10.0
Homo sapiens, Enrichr library LINCS L1000 Chem Pert

Set type: genes differentially expressed after treatment with a drug or compound
Resource: https://clue.io/

Up-regulated or higher (176):
GP9 GNAT1 PLXND1 ATP6V0A2 HES1 RARB ITGA2B COL1A1 ZZEF1 MELK CASP1 ZNHIT6 DMTN TRIM2 CUL4B ATP6V0E1 AMACR ADH5 ZNF813 INSL4 IGHM EXOC7 ZSCAN12 ESRP2 PPT1
C2CD2L PRG4 ETAA1 GUCY1B2 CDS2 GADD45A AR ACKR4 PPP1R3D TGFBR2 TEDC2 ANXA11 KDM6A ADAMTS7 ATXN10 NSUN5P1 CD8B APOE PMPCA DPM2 RADX AURKA ZNF83 APOOL HSPH1
BABAM2 TMEM97 AHCYL2 ST3GAL6 DNMT3L ARID1A MCOLN1 GAR1 C6orf47 APBB2 ORC1 TCP10L3 NR2F6 ARFGEF1 APOA1 CPNE3 GYG2 FPGS CUL3 CEACAM1 EIF3A ZNF492 FRS2 COL18A1 CYP2A6
ZNF862 CASKIN2 GHR CIB2 ZYX DAPK1 PGM1 CCDC144A ZNF783 ZNF91 ZNF839 KAT2B GNAI3 GRK5 CYP11A1 UBR7 COPZ2 PSMA7 ANGEL2 HEXIM1 DHRS12 HERC6 ARHGAP35 COPS7B PROS1
MLLT11 GAL AGFG2 CYP2R1 BTF3P11 ZNHIT2 C6orf120 ETV5 WASHC3 GOLGA1 PNLIPRP2 KCNJ12 ZPBP PPP2R3B NR0B1 GNA15 ZNF821 GNA14 DDX52 ERG28 DIMT1 CD68 TCP11L1 ETHE1 ASS1
PTGES VCAM1 F10 APEH AKR1C2 COPS8 NOTCH1 CSNK1G2 APLNR PLS1 ITGB3 CPNE6 KCNF1 CHRDL1 AK2 CYP1A2 ARF3 ABRAXAS2 PPIG WIPI1 PRKCQ EIF2D ZNF586 HNRNPL MTERF3
CMPK1 PSEN1 ZNF79 NR0B2 CFH DLX5 CPOX XK DST APAF1 DUSP1 CTNNA1 ZSCAN16 ACAA2 CDK13 ARPP19 RETREG2 NUDCD3 AKAP9 LEF1 CCNA1 GUCY1B1 BNIP3 DDX27 ELK1
GNB5

Down-regulated or lower (107):
- AASDHPPT (aminoadipate-semialdehyde dehydrogenase-phosphopantetheinyl transferase)
- ABCC5 (ATP binding cassette subfamily C member 5)
- ABCF2 (ATP binding cassette subfamily F member 2)
- ACTR5 (actin related protein 5)
- ADAMTS12 (ADAM metallopeptidase with thrombospondin type 1 motif 12)
- ADGRE3 (adhesion G protein-coupled receptor E3)
- ADM (adrenomedullin)
- AHNAK (AHNAK nucleoprotein)
- AIMP2 (aminoacyl tRNA synthetase complex interacting multifunctional protein 2)
- AKAP13 (A-kinase anchoring protein 13)
- AKIRIN2-AS1
- AMD1 (adenosylmethionine decarboxylase 1)
- AOX1 (aldehyde oxidase 1)
- AP1M2 (adaptor related protein complex 1 subunit mu 2)
- AP3D1 (adaptor related protein complex 3 subunit delta 1)
- APC2 (APC regulator of Wnt signaling pathway 2)
- ARHGAP25 (Rho GTPase activating protein 25)
- ARL3 (ARF like GTPase 3)
- ASGR1 (asialoglycoprotein receptor 1)
- ASPH (aspartate beta-hydroxylase)
- ATP6V0E1 (ATPase H+ transporting V0 subunit e1)
- B3GALT1 (beta-1,3-galactosyltransferase 1)
- BAHCC1 (BAH domain and coiled-coil containing 1)
- BBS4 (Bardet-Biedl syndrome 4)
- BCLAF1 (BCL2 associated transcription factor 1)
- BLZF1 (basic leucine zipper nuclear factor 1)
- BRD4 (bromodomain containing 4)
- BRF2 (BRF2 general transcription factor IIIB subunit)
- C3 (complement C3)
- CCHCR1 (coiled-coil alpha-helical rod protein 1)
- CD28 (CD28 molecule)
- CDC42EP4 (CDC42 effector protein 4)
- CDK5RAP3 (CDK5 regulatory subunit associated protein 3)
- CELSR1 (cadherin EGF LAG seven-pass G-type receptor 1)
- CEP43 (centrosomal protein 43)
- CHP2 (calcineurin like EF-hand protein 2)
- CISD1 (CDGSH iron sulfur domain 1)
- COL4A3 (collagen type IV alpha 3 chain)
- CRHR2 (corticotropin releasing hormone receptor 2)
- CRYBB1 (crystallin beta B1)
- CTRL (chymotrypsin like)
- CTSE (cathepsin E)
- CYP2A7P1 (cytochrome P450 family 2 subfamily A member 7 pseudogene 1)
- DDX3X (DEAD-box helicase 3 X-linked)
- DMAC2L (distal membrane arm assembly component 2 like)
- DNAH17 (dynein axonemal heavy chain 17)
- DNAH9 (dynein axonemal heavy chain 9)
- DNAI2 (dynein axonemal intermediate chain 2)
- DNAJC6 (DnaJ heat shock protein family (Hsp40) member C6)
- DOK4 (docking protein 4)
- DPYSL3 (dihydropyrimidinase like 3)
- DTNA (dystrobrevin alpha)
- DYRK1B (dual specificity tyrosine phosphorylation regulated kinase 1B)
- EIF4A1 (eukaryotic translation initiation factor 4A1)
- FAIM (Fas apoptotic inhibitory molecule)
- FAM149B1 (family with sequence similarity 149 member B1)
- FBXO28 (F-box protein 28)
- FOXI1 (forkhead box I1)
- FTSJ1 (FtsJ RNA 2'-O-methyltransferase 1)
- GABRR2 (gamma-aminobutyric acid type A receptor subunit rho2)
- GAPDH (glyceraldehyde-3-phosphate dehydrogenase)
- GET1 (guided entry of tail-anchored proteins factor 1)
- GNL3L (G protein nucleolar 3 like)
- GPR137 (G protein-coupled receptor 137)
- GPR65 (G protein-coupled receptor 65)
- GTF2H5 (general transcription factor IIH subunit 5)
- HAVCR1 (hepatitis A virus cellular receptor 1)
- HLA-DMA (major histocompatibility complex, class II, DM alpha)
- HOXA11 (homeobox A11)
- HRC (histidine rich calcium binding protein)
- JCHAIN (joining chain of multimeric IgA and IgM)
- JMJD6 (jumonji domain containing 6, arginine demethylase and lysine hydroxylase)
- JPT2 (Jupiter microtubule associated homolog 2)
- KLF9 (KLF transcription factor 9)
- KNG1 (kininogen 1)
- KRT19P2 (keratin 19 pseudogene 2)
- KXD1 (KxDL motif containing 1)
- LINC01565 (long independently transcribed non-coding RNA 1565)
- LLPH (LLP homolog, long-term synaptic facilitation factor)
- LPCAT4 (lysophosphatidylcholine acyltransferase 4)
- LYRM1 (LYR motif containing 1)
- MAPKAPK2 (MAPK activated protein kinase 2)
- NOSIP (nitric oxide synthase interacting protein)
- NPR2 (natriuretic peptide receptor 2)
- NRXN3 (neurexin 3)
- NUS1P3 (NUS1 pseudogene 3)
- NUSAP1 (nucleolar and spindle associated protein 1)
- PNMA2 (PNMA family member 2)
- PRDX6 (peroxiredoxin 6)
- PTPN1 (protein tyrosine phosphatase non-receptor type 1)
- RAB3GAP1 (RAB3 GTPase activating protein catalytic subunit 1)
- RBM12B (RNA binding motif protein 12B)
- RBPMS (RNA binding protein, mRNA processing factor)
- RECK (reversion inducing cysteine rich protein with kazal motifs)
- RFC2 (replication factor C subunit 2)
- SATB1 (SATB homeobox 1)
- SH3BP5 (SH3 domain binding protein 5)
- SLC19A4P (solute carrier family 19 member 4, pseudogene)
- SMNDC1 (survival motor neuron domain containing 1)
- TMCO1 (transmembrane and coiled-coil domains 1)
- TMPRSS3 (transmembrane serine protease 3)
- TP53BP1 (tumor protein p53 binding protein 1)
- TRMT5 (tRNA methyltransferase 5)
- TSKU (tsukushi, small leucine rich proteoglycan)
- TUBB6 (tubulin beta 6 class V)
- XBP1 (X-box binding protein 1)
- ZNF10 (zinc finger protein 10)
